CRCGN014_HEPG2_3H:C21
Homo sapiens, Harmonizome dataset Carcinogenome Chemical Perturbation Carcinogenicity Signatures

1-nitronaphthalene 40.0 um perturbation at 3 h in HEPG2 (Carcinogenome)

Set type: small molecule perturbation
Association: gene-small molecule perturbation associations by differential expression of gene following small molecule perturbation
Measurement: gene expression by L1000 assay

Increased expression (20):
TAC4, IDE, PRKCD, DYRK3, TXNL4B, GSTZ1, MLLT11, MAP7, RFNG, SNX7, GNAI1, TBXA2R, CHN1, NMD3, JADE2, DIPK1A, MTO1, MTHFD1, CPSF7, DDX1

Decreased expression (16):
FGFR4 GNAS PEG10 IARS2 TRIB3 MAP4K4 HMGCS1 SCAND1 MACF1 GDPD5 RYR1 EGF CNN3 PVALB CLDN4 GPC3
